CPD002 MCF7 24H-mevastatin-10.0
Homo sapiens, Enrichr library LINCS L1000 Chem Pert

Set type: genes differentially expressed after treatment with a drug or compound
Resource: https://clue.io/

Up-regulated or higher (52):
CDC45 TM4SF1 GALR2 CLU NTRK2 ITGB5 DCAF6 AK2 RAD50 BMAL1 GSTM1 MIA2 ZWINT DUSP22 ADCY9 DICER1 ALG12 PLXNB2 ADH5 ATF4 GAR1 ITGB6 MDN1 MLEC PNP
GCLC CARMIL1 TAF1A CCL17 NR4A2 GUF1 EI24 TRIM13 ZWILCH PROS1 ENSA CYP2E1 H2BC4 CHTOP PKIG COPS8 MTCL1 CADM4 ZXDB IL16 NIPSNAP1 IPO7 BCL7C FOXM1 KIAA0894
STUB1 CHIC2

Down-regulated or lower (44):
UBE2L6, PRAF2, ZRSR2, ADGRL2, CDC14A, GAS7, ZSCAN12, GUCY1A2, ARHGAP26, CREM, ZNHIT1, CASP2, C2CD2L, DPT, ZYX, ITFG1, SLC1A4, SATB1, IFNA2, TSPAN4, ZNF839, PSMG1, ANXA11, ATP6V1D, MLLT11,
ZSCAN16, CLEC16A, HLF, RECK, AQP1, DNTTIP2, ZNF93, PLSCR1, CD86, TRAM2, CHML, CCNC, FKBP4, EXOC7, ZPBP, EHD3, PAFAH1B3, AKAP1, JADE2
